Set: CEP250
Species: Homo sapiens
Database: Harmonizome dataset CM4AI KOLF21J CRISPRi Gene Perturbation Atlas
Description: centrosomal protein 250kDa. This gene encodes a core centrosomal protein required for centriole-centriole cohesion during interphase of the cell cycle. The encoded protein dissociates from the centrosomes when parental centrioles separate at the beginning of mitosis. The protein associates with and is phosphorylated by NIMA-related kinase 2, which is also associated with the centrosome. [provided by RefSeq, Jun 2009] (NCBI Entrez Gene Database, 11190)
Set type: gene perturbation
Association: gene-gene perturbation associations by differential expression of gene A following perturbation of gene B
Measurement: gene expression by RNA-seq

Increased expression (250):
KCNIP2, CAMK1G, ZNF436, HRH4, SHC4, PLET1, FCRL5, CACNG2, CATSPER4, F11, IL1A, ZCCHC12, RNASE1, TOR4A, SLC2A9, BHLHE41, PRDM6, CAMK2B, UNC93A, IL4I1, RIPOR1, CDCP2, PENK, HRH1, EPOP,
CABCOCO1, ABLIM3, CPLX1, SLC8B1, AKAP3, TMPRSS11A, GJA4, ADHFE1, NDST4, TMPRSS11D, TXNDC2, PLIN4, DUXA, PLEKHG7, GPR162, SLC6A1, CST11, ENPP3, GNLY, OR2B6, TNFSF13, SPINT3, CXCL1, ARSI, GADL1,
SFTPB, B3GALT2, RPL3L, NLRP10, TMEM71, IRAG2, ASPA, GABRA4, PKD1L1, IL5RA, DRICH1, UMOD, C8orf48, PROB1, PERM1, LRRC56, SCNN1G, LCN15, GRXCR1, LOC124901449, ROPN1L, ADGRG3, CXCL13, KRT80, FOXN4,
TAF9B, IQUB, TMPRSS6, ACSL5, ASB4, YIPF7, RAG2, CIMAP2, SPATA31H1, LITAFD, LOC122526780, ZNF593OS, GREP1, CLEC20A, SLURP2, TMEM275, DERPC, MYL10, RTL1, TACSTD2, MEOX2, OR51B6, GOLGA6L4, IL31RA, AMBN,
NXPE1, TLE6, IFIT2, CDX1, TOP3B, IL5, DLK1, WNT9B, NPIPB7, PABPC1L2A, C7orf57, S100B, CDKN2C, SLC12A3, PLEKHD1, SLC9A3, PCDHA7, PPEF1, LRRC46, TMEM132D, KCNK3, ABCG8, MRGPRE, SMKR1, LCNL1,
CLDN34, KLHL6, S100A14, KRT3, PHOSPHO1, MPZL2, ADGRF5, FADS6, POU3F2, LPAR5, PRAM1, WDFY4, DNAJC22, OR13A1, ZMYND15, GABRD, AQP5, ARR3, DPRX, SLC4A1, SCNN1D, PLCD4, AKR7A3, MYADML2, IL26,
CASQ2, GOLGA8R, GCNT3, FOXS1, FAHD2B, KLK14, CCDC73, CALHM3, CPA3, CPA2, PAGE4, FAM209A, ENTPD2, PCDHGA7, APBB1IP, ISL2, PCDH12, MZB1, HIGD1C, CYP4B1, MSANTD1, RSPH1, AHSG, LPO, THSD1,
TNFSF9, RTP4, IRX2, BTBD19, CD3E, ITGAM, FXYD2, GRM6, BMP3, FUT3, ANKK1, SMCO3, GREM1, CLCNKA, ALLC, LRRC66, TAS2R19, PPY, CD80, CCNO, USP33, SHD, ZDHHC6, TALDO1, OPTC,
SPATA18, IRS1, ERGIC2, MKX, RAB28, NOL3, SORT1, DNAJB9, TMEM132B, DNAJC10, PLAC8, RFNG, CORIN, TADA3, SCARA5, DKC1, ZRANB1, PTPRG, BTBD8, TMEM39A, CNN1, UNC13A, UBR1, POLD3, RLIM,
CNOT3, TRPS1, DRC8, GFRA2, NDUFAF1, CEP112, RFK, KCNN3, HAUS6, ACAP2, USF1, AP3B1, TRIP11, TEX22, CCDC6, HMGXB3, CACNA1E, NKTR, APOBEC3D, ZNF275, GALNT6, ZNF684, ZNF544, KIAA2012, STK26

Decreased expression (103):
NBPF26, TBX19, ATXN2, TMF1, TCEANC, CHD8, TCF25, ZNF799, PIKFYVE, GDAP2, CEP250, PLA2G15, ACTR8, RFT1, ARSJ, NQO2, NR1H3, WARS1, GPR34, TRIB3, ARPIN, ABCA10, MT1M, UPB1, ADIRF,
HCST, SYTL5, NKPD1, HRC, CAND2, SVOP, DIO1, DPPA3, HAS1, ZEB2, HCLS1, COL9A2, SIM1, TACR2, CXCR4, KLF5, MAB21L2, PLEKHN1, OVOL1, DPH1, CLUL1, CELA2B, IL12A, FGF22, HSPB8,
EGFLAM, RAD21L1, CYP3A7, NOXA1, KRT10, MTHFD1L, MPPE1, GLRX3, MAP3K12, ADAMTS6, TRIM56, HBQ1, TGFB1I1, RAB40B, SCAF11, HERC5, PBXIP1, CHMP6, GLG1, RTL4, ARL6IP5, DLL1, NFKBIL1, NBPF15, CCDC51,
TMEM218, NBN, NUP42, SRP72, ZFYVE9, BAG6, MPZL3, ZNF414, ZNF585B, ZBED3, GPX3, PRNP, NUDT21, TEP1, SPIN1, OTUD5, SLC4A10, FABP6, AHDC1, EIF3K, ST3GAL6, GNPAT, ABRAXAS2, SEMA7A, RMND5B,
MICAL1, CLN8, ATP2A3
